Organism: Homo sapiens
Source: Harmonizome dataset CMAP Signatures of Differentially Expressed Genes for Small Molecules
Set type: small molecule perturbation
Association: gene-small molecule associations by differential expression of gene following small molecule perturbation
Measurement: gene expression by microarray

Increased expression (100):
- DOCK9 (dedicator of cytokinesis 9)
- FABP2 (fatty acid binding protein 2)
- SUN1 (Sad1 and UNC84 domain containing 1)
- FXYD5 (FXYD domain containing ion transport regulator 5)
- MYH11 (myosin heavy chain 11)
- SLC66A3 (solute carrier family 66 member 3)
- FXYD2 (FXYD domain containing ion transport regulator 2)
- COXFA4L2 (cytochrome c oxidase hypoxia associated subunit FA4L2)
- BAZ2A (bromodomain adjacent to zinc finger domain 2A)
- DRD2 (dopamine receptor D2)
- LEFTY2 (left-right determination factor 2)
- APAF1 (apoptotic peptidase activating factor 1)
- MGAT5 (alpha-1,6-mannosylglycoprotein 6-beta-N-acetylglucosaminyltransferase)
- HLCS (holocarboxylase synthetase)
- THTPA (thiamine triphosphatase)
- RNF126P1 (ring finger protein 126 pseudogene 1)
- PCDHA5 (protocadherin alpha 5)
- ARVCF (ARVCF delta catenin family member)
- AK1 (adenylate kinase 1)
- PTAFR (platelet activating factor receptor)
- KCNN1 (potassium calcium-activated channel subfamily N member 1)
- GUCA1B (guanylate cyclase activator 1B)
- MORN1 (MORN repeat containing 1)
- WNT5A (Wnt family member 5A)
- C3AR1 (complement C3a receptor 1)
- ELAVL3 (ELAV like RNA binding protein 3)
- HOXA6 (homeobox A6)
- MRPL41 (mitochondrial ribosomal protein L41)
- TTC12 (tetratricopeptide repeat domain 12)
- CD6 (CD6 molecule)
- RAB6B (RAB6B, member RAS oncogene family)
- TRIP6 (thyroid hormone receptor interactor 6)
- ERO1B (endoplasmic reticulum oxidoreductase 1 beta)
- GNAT1 (G protein subunit alpha transducin 1)
- PCDHGA3 (protocadherin gamma subfamily A, 3)
- ART1 (ADP-ribosyltransferase 1)
- BRS3 (bombesin receptor subtype 3)
- TERT (telomerase reverse transcriptase)
- FCGR2C (Fc gamma receptor IIc (gene/pseudogene))
- H4C1 (H4 clustered histone 1)
- FUT2 (fucosyltransferase 2 (H blood group))
- H3C2 (H3 clustered histone 2)
- GSDMB (gasdermin B)
- SARM1 (sterile alpha and TIR motif containing 1)
- GABBR2 (gamma-aminobutyric acid type B receptor subunit 2)
- FSCN1 (fascin actin-bundling protein 1)
- RGS12 (regulator of G protein signaling 12)
- VPS45 (vacuolar protein sorting 45 homolog)
- KCNJ15 (potassium inwardly rectifying channel subfamily J member 15)
- MTCL2 (microtubule crosslinking factor 2)
- TNFRSF4 (TNF receptor superfamily member 4)
- ACSBG1 (acyl-CoA synthetase bubblegum family member 1)
- BUB1 (BUB1 mitotic checkpoint serine/threonine kinase)
- ZNF304 (zinc finger protein 304)
- GZMK (granzyme K)
- RAPGEF5 (Rap guanine nucleotide exchange factor 5)
- DNAJA4 (DnaJ heat shock protein family (Hsp40) member A4)
- ST8SIA3 (ST8 alpha-N-acetyl-neuraminide alpha-2,8-sialyltransferase 3)
- CDC25C (cell division cycle 25C)
- ZNF358 (zinc finger protein 358)
- OCA2 (OCA2 melanosomal transmembrane protein)
- SSX3 (SSX family member 3)
- CLEC2D (C-type lectin domain family 2 member D)
- DOCK6 (dedicator of cytokinesis 6)
- UNC5B (unc-5 netrin receptor B)
- GRM1 (glutamate metabotropic receptor 1)
- PON1 (paraoxonase 1)
- IL23A (interleukin 23 subunit alpha)
- TBX6 (T-box transcription factor 6)
- RABGAP1L (RAB GTPase activating protein 1 like)
- GNAO1 (G protein subunit alpha o1)
- MS4A6A (membrane spanning 4-domains A6A)
- YY2 (YY2 transcription factor)
- RPL23AP53 (ribosomal protein L23a pseudogene 53)
- CNTN1 (contactin 1)
- GK2 (glycerol kinase 2)
- B3GNT4 (UDP-GlcNAc:betaGal beta-1,3-N-acetylglucosaminyltransferase 4)
- SMPD1 (sphingomyelin phosphodiesterase 1)
- RFX3 (regulatory factor X3)
- RPS6KA2 (ribosomal protein S6 kinase A2)
- USP2 (ubiquitin specific peptidase 2)
- CCL27 (C-C motif chemokine ligand 27)
- KCNAB2 (potassium voltage-gated channel subfamily A regulatory beta subunit 2)
- TMX4 (thioredoxin related transmembrane protein 4)
- MTMR1 (myotubularin related protein 1)
- GP6 (glycoprotein VI platelet)
- ANXA2P1 (annexin A2 pseudogene 1)
- MEGF6 (multiple EGF like domains 6)
- CASP10 (caspase 10)
- FHIT (fragile histidine triad diadenosine triphosphatase)
- PSMD4 (proteasome 26S subunit ubiquitin receptor, non-ATPase 4)
- CTNNA1 (catenin alpha 1)
- IFI6 (interferon alpha inducible protein 6)
- OSBPL7 (oxysterol binding protein like 7)
- SKIL (SKI like proto-oncogene)
- FOLH1 (folate hydrolase 1)
- NCOR2 (nuclear receptor corepressor 2)
- ANKRD2 (ankyrin repeat domain 2)
- TUBB7P (tubulin beta 7 pseudogene)
- PCSK6 (proprotein convertase subtilisin/kexin type 6)

Decreased expression (98):
- NOL6 (nucleolar protein 6)
- STRA6 (signaling receptor and transporter of retinol STRA6)
- CCDC47 (coiled-coil domain containing 47)
- NXPE3 (neurexophilin and PC-esterase domain family member 3)
- FOXI1 (forkhead box I1)
- CACNA1H (calcium voltage-gated channel subunit alpha1 H)
- TRPV6 (transient receptor potential cation channel subfamily V member 6)
- NAA80 (N-alpha-acetyltransferase 80, NatH catalytic subunit)
- HYI (hydroxypyruvate isomerase (putative))
- CORO7 (coronin 7)
- MAP2 (microtubule associated protein 2)
- CAPN5 (calpain 5)
- CUZD1 (CUB and zona pellucida like domains 1)
- GCNT2 (glucosaminyl (N-acetyl) transferase 2 (I blood group))
- KRT15 (keratin 15)
- MMRN2 (multimerin 2)
- AFAP1 (actin filament associated protein 1)
- USP6NL (USP6 N-terminal like)
- CHRNA6 (cholinergic receptor nicotinic alpha 6 subunit)
- SLC12A8 (solute carrier family 12 member 8)
- TEP1 (telomerase associated protein 1)
- IFT81 (intraflagellar transport 81)
- ZNF747 (zinc finger protein 747)
- HOXC4 (homeobox C4)
- SLC7A9 (solute carrier family 7 member 9)
- STARD3 (StAR related lipid transfer domain containing 3)
- CYP17A1 (cytochrome P450 family 17 subfamily A member 1)
- ITPKB (inositol-trisphosphate 3-kinase B)
- MAFG (MAF bZIP transcription factor G)
- RASAL1 (RAS protein activator like 1)
- ZNF573 (zinc finger protein 573)
- PCDHB8 (protocadherin beta 8)
- AFF4 (ALF transcription elongation factor 4)
- BST2 (bone marrow stromal cell antigen 2)
- STX1A (syntaxin 1A)
- HSD17B14 (hydroxysteroid 17-beta dehydrogenase 14)
- SAMHD1 (SAM and HD domain containing deoxynucleoside triphosphate triphosphohydrolase 1)
- RFXAP (regulatory factor X associated protein)
- BCO1 (beta-carotene oxygenase 1)
- GPR176 (G protein-coupled receptor 176)
- CDK5RAP2 (CDK5 regulatory subunit associated protein 2)
- ARHGEF17 (Rho guanine nucleotide exchange factor 17)
- FADS2 (fatty acid desaturase 2)
- EGR3 (early growth response 3)
- LYPD1 (LY6/PLAUR domain containing 1)
- DNMT3A (DNA methyltransferase 3 alpha)
- STAB2 (stabilin 2)
- C14orf93 (chromosome 14 open reading frame 93)
- SPON2 (spondin 2)
- CAMK1 (calcium/calmodulin dependent protein kinase I)
- APLP1 (amyloid beta precursor like protein 1)
- RNF122 (ring finger protein 122)
- POLM (DNA polymerase mu)
- BTBD8 (BTB domain containing 8)
- SERPINF1 (serpin family F member 1)
- CEP72 (centrosomal protein 72)
- CD83 (CD83 molecule)
- RAB30 (RAB30, member RAS oncogene family)
- CRIP1 (cysteine rich protein 1)
- CEBPA (CCAAT enhancer binding protein alpha)
- DRD1 (dopamine receptor D1)
- ZNF571 (zinc finger protein 571)
- SIX1 (SIX homeobox 1)
- DDX51 (DEAD-box helicase 51)
- SERPINA5 (serpin family A member 5)
- ACTL8 (actin like 8)
- LRCH1 (leucine rich repeats and calponin homology domain containing 1)
- SLC7A2 (solute carrier family 7 member 2)
- ITGA3 (integrin subunit alpha 3)
- PIGN (phosphatidylinositol glycan anchor biosynthesis class N)
- PDZK1 (PDZ domain containing 1)
- NPM3 (nucleophosmin/nucleoplasmin 3)
- SIK1 (salt inducible kinase 1)
- PLA2G3 (phospholipase A2 group III)
- PTPRS (protein tyrosine phosphatase receptor type S)
- IGSF1 (immunoglobulin superfamily member 1)
- TNS2 (tensin 2)
- DNAJC28 (DnaJ heat shock protein family (Hsp40) member C28)
- ARRB1 (arrestin beta 1)
- OR1D2 (olfactory receptor family 1 subfamily D member 2)
- DOLPP1 (dolichyldiphosphatase 1)
- GJA1 (gap junction protein alpha 1)
- PCBP4 (poly(rC) binding protein 4)
- KLK8 (kallikrein related peptidase 8)
- WDR4 (WDR4 tRNA N7-guanosine methyltransferase non-catalytic subunit)
- TIMM10B (translocase of inner mitochondrial membrane 10B)
- TMEM38B (transmembrane protein 38B)
- AKT2 (AKT serine/threonine kinase 2)
- SLC44A1 (solute carrier family 44 member 1)
- PLEKHO1 (pleckstrin homology domain containing O1)
- TCP10L3 (t-complex 10 like 3 (pseudogene))
- TUBA3C (tubulin alpha 3c)
- SCAI (suppressor of cancer cell invasion)
- USB1 (U6 snRNA biogenesis phosphodiesterase 1)
- SOAT2 (sterol O-acyltransferase 2)
- CIRSR (corepressor of RBPJ and splicing regulator)
- A4GALT (alpha 1,4-galactosyltransferase (P1PK blood group))
- ACADM (acyl-CoA dehydrogenase medium chain)

Gene list: CP-690334-01-3909
